Gene list: LJP005 PC3 24H-GSK-1059615-1.11
Species: Homo sapiens
Database: Enrichr library LINCS L1000 Chem Pert
Set type: genes differentially expressed after treatment with a drug or compound
Resource: https://clue.io/

Up-regulated or higher (126):
ADGRG6, AGR2, ALCAM, ALDH1A1, AMIGO2, APLP2, ATP9A, BCAM, BCL6, C1RL, CALCOCO1, CCN1, CCN2, CCNG2, CD55, CD59, CDK5RAP3, CDKN1B, CDKN2C, CFB, CHRDL1, CLIC5, COL4A1, COL4A2, COPB1,
CPS1, CRABP1, CRIM1, CSGALNACT1, CTSA, DDAH1, DHRS3, DKK1, DNAJC12, DUSP4, EIF4A2, ENSA, ERGIC3, FEZ2, FN1, FOXO4, GAA, GADD45B, GATA3, GCC2, GOLPH3L, GSN, H2AC6, H2BC5, HBP1,
HDAC6, HEY1, HLA-E, HOXA5, HSD17B11, ID1, IFI6, IGBP1, IGFBP4, IGFBP7, IRS2, ITGB5, IVNS1ABP, KAT6B, KRT7, KYNU, LAMA3, LAMB2, LDOC1, LEPR, LRBA, LTA4H, LXN, LY75, MAFF,
MGP, MLPH, MTMR11, MTUS1, N4BP2L2, NBR1, NET1, NOP53, NR4A2, NTS, OGT, P4HTM, PAPSS2, PBX1, PDLIM5, PIK3IP1, PLCB4, PLSCR4, PODXL, POLD4, PROS1, PRSS23, PRUNE2, PTP4A1, RAB13,
RARRES1, RBKS, RND3, SAT1, SELENBP1, SGK1, SLC1A1, SLC38A2, SNHG32, ST6GAL1, ST6GALNAC2, STON1, SYF2, TBC1D8, TFF1, TFPI, TIMP3, TIPARP, TM4SF1, TNFRSF21, TNS3, TPP1, TSC22D1, TXNIP, USP9X,
YPEL5

Down-regulated or lower (81):
- MMP1 (matrix metallopeptidase 1)
- EBP (EBP cholestenol delta-isomerase)
- POLE2 (DNA polymerase epsilon 2, accessory subunit)
- VRK1 (VRK serine/threonine kinase 1)
- UCHL1 (ubiquitin C-terminal hydrolase L1)
- LTF (lactotransferrin)
- LRRC15 (leucine rich repeat containing 15)
- POLE3 (DNA polymerase epsilon 3, accessory subunit)
- SPP1 (secreted phosphoprotein 1)
- PSPH (phosphoserine phosphatase)
- GINS2 (GINS complex subunit 2)
- FADS1 (fatty acid desaturase 1)
- GPM6B (glycoprotein M6B)
- CSRP2 (cysteine and glycine rich protein 2)
- SFN (stratifin)
- S100A2 (S100 calcium binding protein A2)
- HSPB8 (heat shock protein family B (small) member 8)
- SKP2 (S-phase kinase associated protein 2)
- PKM (pyruvate kinase M1/2)
- MMP12 (matrix metallopeptidase 12)
- INSIG1 (insulin induced gene 1)
- CEBPG (CCAAT enhancer binding protein gamma)
- P4HA2 (prolyl 4-hydroxylase subunit alpha 2)
- ITGB1BP1 (integrin subunit beta 1 binding protein 1)
- AK4 (adenylate kinase 4)
- GPI (glucose-6-phosphate isomerase)
- PLAGL1 (PLAG1 like zinc finger 1)
- ODC1 (ornithine decarboxylase 1)
- IGFBP5 (insulin like growth factor binding protein 5)
- BNIP3 (BCL2 interacting protein 3)
- S100A9 (S100 calcium binding protein A9)
- RRM2 (ribonucleotide reductase regulatory subunit M2)
- ADM (adrenomedullin)
- CDC6 (cell division cycle 6)
- RRS1 (regulator of ribosome synthesis 1)
- PPP2R5E (protein phosphatase 2 regulatory subunit B'epsilon)
- TYMS (thymidylate synthetase)
- CCDC86 (coiled-coil domain containing 86)
- NSD2 (nuclear receptor binding SET domain protein 2)
- CXCL14 (C-X-C motif chemokine ligand 14)
- KCTD12 (potassium channel tetramerization domain containing 12)
- GBP1 (guanylate binding protein 1)
- SESN1 (sestrin 1)
- FASN (fatty acid synthase)
- MLLT11 (MLLT11 transcription factor 7 cofactor)
- MYBL2 (MYB proto-oncogene like 2)
- IL1R2 (interleukin 1 receptor type 2)
- DDIT4 (DNA damage inducible transcript 4)
- GINS1 (GINS complex subunit 1)
- PLOD2 (procollagen-lysine,2-oxoglutarate 5-dioxygenase 2)
- HSPA14 (heat shock protein family A (Hsp70) member 14)
- TFDP1 (transcription factor Dp-1)
- MELK (maternal embryonic leucine zipper kinase)
- ENO1 (enolase 1)
- PGK1 (phosphoglycerate kinase 1)
- USP14 (ubiquitin specific peptidase 14)
- CSTA (cystatin A)
- ELOVL6 (ELOVL fatty acid elongase 6)
- BHLHE40 (basic helix-loop-helix family member e40)
- CDC25A (cell division cycle 25A)
- GPR88 (G protein-coupled receptor 88)
- SCD (stearoyl-CoA desaturase)
- S100A8 (S100 calcium binding protein A8)
- FEN1 (flap structure-specific endonuclease 1)
- DHCR7 (7-dehydrocholesterol reductase)
- FAM162A (family with sequence similarity 162 member A)
- PSMG1 (proteasome assembly chaperone 1)
- AEBP1 (AE binding protein 1)
- DBI (diazepam binding inhibitor, acyl-CoA binding protein)
- HK2 (hexokinase 2)
- PIK3R1 (phosphoinositide-3-kinase regulatory subunit 1)
- HMOX2 (heme oxygenase 2)
- HILPDA (hypoxia inducible lipid droplet associated)
- KRT5 (keratin 5)
- SCARB1 (scavenger receptor class B member 1)
- IMPA2 (inositol monophosphatase 2)
- SNRNP25 (small nuclear ribonucleoprotein U11/U12 subunit 25)
- DPT (dermatopontin)
- BZW2 (basic leucine zipper and W2 domains 2)
- VAV3 (vav guanine nucleotide exchange factor 3)
- MCM10 (minichromosome maintenance 10 replication initiation factor)
